Organism: Homo sapiens
Source: Harmonizome dataset LINCS L1000 CMAP Chemical Perturbation Consensus Signatures
Set type: small molecule perturbation
Association: gene-small molecule associations by differential expression of gene following small molecule perturbation
Measurement: gene expression by L1000 assay

Increased expression (221):
HAND1, GLRX, MLEC, H2BC5, MAB21L2, BEND5, GADD45A, GCGR, RIMS3, CWC25, BAALC, ADA, RIMBP2, POLR3F, CYP3A4, CDK9, HTATSF1, SIRT4, SNAI1, HSD17B6, HPS5, KIDINS220, ATP1B1, CLIP3, NCOA3,
PSMB3, SLC30A5, LTA, PCYT1A, FAU, PJA2, ARID3B, ATRN, SREK1IP1, NTSR1, RFXAP, CDKL3, ATP8B2, LRPAP1, SNTB1, C6, KCNJ8, FAM30A, AKAP9, TAC3, TLX2, SLC27A5, CELP, AVPR1A, UNC119B,
ZIM2, TNFAIP1, CYP1A2, GSR, PHOX2B, SLC1A1, LLGL1, ATP2B4, TP53BP2, APAF1, SYNE3, CBL, ZNF669, GATA4, SASH3, MCC, KRT12, ABCA11P, HDHD5, DEPP1, DBH, PRKAG2, IVNS1ABP, STAT2, RND2,
ILK, ADH1C, RPS7, SLC10A1, ACTA2, PTCD3, ADH1B, ATP1A1, LIMD1, GPR35, AKAP6, STK17B, NUCB2, TM2D1, ENDOD1, IL36G, TMED10, IMPG2, PCYOX1, STEAP3, RHOH, CETP, SSBP3, ABCA8, DNAJB5,
LAT2, ACYP2, EXD2, STMN2, MAN1A1, CPSF4, LAPTM5, SERPING1, RIOK3, DNASE1, PLA2G5, ABITRAM, PRAMEF10, ASAP3, TMOD3, OGT, SPTBN1, ACKR2, PRSS12, CDX1, TRIM25, RPS15, MRPL12, TPST2, MIR9-1HG,
B3GNT2, CDH11, KIF2C, GAP43, PRMT2IP, AOPEP, PTBP3, SMG1, AOC3, AAMDC, FAM32A, KCTD20, LGALS4, IL1RAPL2, WNT2B, CAMK2G, GRK2, MYH11, ABTB2, ATP2A2, CANX, KTN1, EIF4EBP1, CNBP, MPO,
KCNJ14, SPEG, MYCN, PTPN11, SDHB, RGS5, UBXN7, EDEM3, DPF3, NSD3, THRAP3, TDRD1, LDHA, UBE2H, PDCD2, PACRG, GREM2, KDM1A, UBE2NL, SLC43A1, TMEM230, SLC17A9, STX10, COPB1, PPARA,
PURG, MAP1A, FRMD8, PREB, SYBU, CARTPT, AKR1C4, GRB2, SYPL1, CD82, CLK3, SUMO1, GRK5, DOP1B, AICDA, FBXO42, TUT4, KRT24, RAB33A, CACNB1, CTR9, LOC730101, PLA2G4C, RAB14, PRDX4,
HAMP, SMARCD3, TOR1AIP1, ATP7A, CCND2, KLK15, CCDC68, DDX49, FKRP, ZNF286A, CNN1, YWHAQ, HDAC6, HTRA2, RAC2, HAPLN1, CACNB4, DHPS, NHLH2, TXNL4B, KRT9

Decreased expression (268):
ATF5, TYRP1, ZBTB24, CNDP2, CD320, MGST2, PMEL, FMO1, EGOT, TNN, SLC68A1, ZNF839, NPAT, MLANA, SMO, AKR7A2, SLC24A1, TYR, FGFR3, AFP, FBXL7, ALOX12, KLRB1, RPL37, H4C1,
GPR143, BARD1, DCLK2, NR2F6, EBLN2, SFN, SFMBT1, NDE1, KYNU, MEOX1, EML3, CHAD, DIO2, MYBL1, ABCC2, KLRD1, RGS12, DYNLRB1, KCNMB3, TPSAB1, HGSNAT, CHMP4A, CXCR2, SLC5A4, PBX1,
LHX1, SLC22A6, MOCOS, NDUFB2-AS1, DROSHA, ALPG, MSRA, PPM1H, LRIG1, SEMA3A, INAVA, RAMP3, KERA, ARAP2, FAM111A, AGRN, PHIP, IRF2, CASP1, CLBA1, ABCC10, FOXF2, FRAS1, KLRK1, PEX10,
NOTCH2NLA, CHIA, FHIT, CHMP6, ITK, SLC16A6, MTIF2, C2CD5, SLC45A2, CSF2RB, GRM5, ELF5, TXNRD3, NBL1, TGFBRAP1, KIR2DS4, ZIC4, LAMA1, SEPHS1, ALOX15B, GPRC5B, TSKS, TRPV5, EPHX3, USB1,
PLGRKT, WDR25, ADGRG6, SCAF4, TOMM34, C6orf47, BLVRA, FCER1A, NANOG, RPS27A, NRIP2, DCT, BTBD18, TMEM254, FKBP6, HAVCR1, STEEP1, PARP8, MAK, SLC35E3, FECH, UPK3A, CRHR2, LYZL6, SLC49A3,
BIN3, KRT31, PCDHGA9, TPK1, CENPU, TP53TG1, ADAMTS9, SLCO4C1, ZNF500, SLC25A37, AP3S2, PTPN18, PLEKHA5, USP29, SCUBE2, ATM, ERI2, FCGR3B, ISLR, C1orf115, SNAPC5, RAB17, NCDN, CLEC4A, IL5RA,
CPQ, DPP8, TMEM268, COL9A2, TEX264, USP4, OCA2, THSD4, SLC11A2, ESR2, MAEA, LDOC1, EXOC3, CTPS2, NALF2, ZBTB20, SFRP1, ERAP2, TJAP1, KIF13A, APOD, VPS9D1, GUCY2F, QPCT, OGN,
CAMK1, ZHX2, GPR137B, TRIO, BMP2K, PVT1, KCNMB4, DKK4, GDF9, NIT2, TRAPPC14, CXCR1, MCM5, TRIP13, PPCS, BEST1, TRIM48, DGCR5, EBNA1BP2, ADAT1, PACSIN3, MCM9, FOXO3, EPHB4, GNG11,
CLDN6, NUP93, SLC5A2, SHOX2, SECTM1, FSTL1, MRPL40, CUL9, TBL1X, MKS1, DDIT3, SETD4, KLHDC4, TMEM62, PRR14L, VDAC1, KIFC3, SNCA, DALRD3, VWA7, CNTLN, PF4, CAPN3, C5orf22, GZMA,
CCNJL, PAFAH2, S1PR5, SSH3, RANBP3, FRAT1, CARD9, MCTP1, PPDPF, FOXN1, TGFA, TBC1D30, CCT6B, SLC47A1, NFKBIE, FRAT2, BTD, RACK1, PLA2G6, GPR6, TRIM8, ANO2, CD247, NUCKS1, KIR3DL1,
VPREB3, QTRT2, MYL5, IL7R, ZBED1, MME, LOXL2, LETM1, MNS1, NUP107, TACSTD2, ADGRA3, G3BP1, RNF185, B4GALNT1, FAM174B, SEMA4C, AGO4

Gene list: BRD-K99377541
